Organism: Homo sapiens
Source: Harmonizome dataset CMAP Signatures of Differentially Expressed Genes for Small Molecules
Set type: small molecule perturbation
Association: gene-small molecule associations by differential expression of gene following small molecule perturbation
Measurement: gene expression by microarray

Increased expression (99):
HLA-DQB1, MRPS12, ANK3, DDX3X, SLC24A2, SSH3, SULT4A1, RDH5, RAMP1, PICK1, CST4, PROZ, GPR22, POU2F2, IDUA, LRFN4, ZNF407, KLF6, GABBR2, SIDT2, RXRB, FLRT2, KALRN, PFKFB2, ZNF440,
DRC11, THTPA, CACNA1I, NOTCH4, OXCT2, FN1, ITGA6, ABCD4, MET, PCP4, KCND3, CCDC85B, GSPT1, MEG3, FRS3, PRUNE2, HPCAL4, RTEL1, CRP, ZSWIM1, MPP3, HOXB6, SIGLEC5, PRR7, KCNN1,
PSMB1, YLPM1, PTGIR, CNGB3, EIF1AY, NEK11, MAGEC2, CEACAM6, RIBC2, CASZ1, EPHA1, CIB2, SNCG, ZIC3, ECE1, CFAP69, LIME1, TTLL7, KCNQ2, ADTRP, IL7R, DCTN2, ALDH1L1, CRTC1, OMG,
INPP4A, CAMKV, SOCS2, CES3, CACNB1, LOX, ATP6V0A2, ZER1, ELOA2, AKAP13, HYAL1, HCN2, OR10H1, CACNA1D, PPP2R2B, HSPG2, ANKH, EXPH5, TFDP3, C8A, SPARCL1, PPARD, RCN3, GRIK2

Decreased expression (99):
- PKN1 (protein kinase N1)
- ST7L (suppression of tumorigenicity 7 like)
- TFAP4 (transcription factor AP-4)
- GPATCH2L (G-patch domain containing 2 like)
- BTBD8 (BTB domain containing 8)
- CUL9 (cullin 9)
- LINC00260 (long independently transcribed non-coding RNA 260)
- ZNF862 (zinc finger protein 862)
- TRAPPC14 (trafficking protein particle complex subunit 14)
- CROT (carnitine O-octanoyltransferase)
- MTNAP1 (mitochondrial nucleoid associated protein 1)
- PITX2 (paired like homeodomain 2)
- EGR3 (early growth response 3)
- SLC15A3 (solute carrier family 15 member 3)
- UNC13B (unc-13 homolog B)
- USP32 (ubiquitin specific peptidase 32)
- PARG (poly(ADP-ribose) glycohydrolase)
- ARHGAP10 (Rho GTPase activating protein 10)
- METTL2B (methyltransferase 2B, tRNA N3-cytidine)
- PAQR4 (progestin and adipoQ receptor family member 4)
- COPS7B (COP9 signalosome subunit 7B)
- GTPBP6 (GTP binding protein 6)
- HRAS (HRas proto-oncogene, GTPase)
- ZHX2 (zinc fingers and homeoboxes 2)
- GLCE (glucuronic acid epimerase)
- GPX2 (glutathione peroxidase 2)
- ZNF324 (zinc finger protein 324)
- PARP16 (poly(ADP-ribose) polymerase family member 16)
- MAP3K2 (mitogen-activated protein kinase kinase kinase 2)
- STEAP3 (STEAP3 metalloreductase)
- ABCC2 (ATP binding cassette subfamily C member 2)
- STBD1 (starch binding domain 1)
- CRIP1 (cysteine rich protein 1)
- ECM1 (extracellular matrix protein 1)
- MRTFB (myocardin related transcription factor B)
- MX1 (MX dynamin like GTPase 1)
- CYP27B1 (cytochrome P450 family 27 subfamily B member 1)
- PDZD7 (PDZ domain containing 7)
- PLCD1 (phospholipase C delta 1)
- IQSEC2 (IQ motif and Sec7 domain ArfGEF 2)
- THBS4 (thrombospondin 4)
- PDPR (pyruvate dehydrogenase phosphatase regulatory subunit)
- BSCL2 (BSCL2 lipid droplet biogenesis associated, seipin)
- FCMR (Fc mu receptor)
- NT5M (5',3'-nucleotidase, mitochondrial)
- KCNMB1 (potassium calcium-activated channel subfamily M regulatory beta subunit 1)
- POM121L2 (POM121 transmembrane nucleoporin like 2)
- KCNMB3 (potassium calcium-activated channel subfamily M regulatory beta subunit 3)
- HAUS6 (HAUS augmin like complex subunit 6)
- TOM1 (target of myb1 membrane trafficking protein)
- TMA16 (translation machinery associated 16 homolog)
- BEST1 (bestrophin 1)
- ULBP2 (UL16 binding protein 2)
- NUS1P3 (NUS1 pseudogene 3)
- TRAF2 (TNF receptor associated factor 2)
- HPSE (heparanase)
- SCN10A (sodium voltage-gated channel alpha subunit 10)
- SIL1 (SIL1 nucleotide exchange factor)
- RND1 (Rho family GTPase 1)
- CD3D (CD3 delta subunit of T-cell receptor complex)
- RELB (RELB proto-oncogene, NF-kB subunit)
- GNG11 (G protein subunit gamma 11)
- TRAF1 (TNF receptor associated factor 1)
- SPRY1 (sprouty RTK signaling antagonist 1)
- TRABD (TraB domain containing)
- SLC67A1 (solute carrier family 67 member 1)
- PCYT2 (phosphate cytidylyltransferase 2, ethanolamine)
- CARF (calcium responsive transcription factor)
- ADAM15 (ADAM metallopeptidase domain 15)
- CXCL2 (C-X-C motif chemokine ligand 2)
- GCH1 (GTP cyclohydrolase 1)
- CENPB (centromere protein B)
- NECTIN2 (nectin cell adhesion molecule 2)
- XKR8 (XK related 8)
- NXPH4 (neurexophilin 4)
- FGF9 (fibroblast growth factor 9)
- PEX26 (peroxisomal biogenesis factor 26)
- MTMR12 (myotubularin related protein 12)
- KCTD15 (potassium channel tetramerization domain containing 15)
- ELP6 (elongator acetyltransferase complex subunit 6)
- DAAM1 (dishevelled associated activator of morphogenesis 1)
- SALL2 (spalt like transcription factor 2)
- STIMATE (STIM activating enhancer)
- ZKSCAN8 (zinc finger with KRAB and SCAN domains 8)
- ARMC6 (armadillo repeat containing 6)
- RHOH (ras homolog family member H)
- MX2 (MX dynamin like GTPase 2)
- NR1D2 (nuclear receptor subfamily 1 group D member 2)
- BBS10 (Bardet-Biedl syndrome 10)
- PIEZO1 (piezo type mechanosensitive ion channel component 1 (Er blood group))
- H1-4 (H1.4 linker histone, cluster member)
- PLEC (plectin)
- ORAI3 (ORAI calcium release-activated calcium modulator 3)
- IFT81 (intraflagellar transport 81)
- LPAR6 (lysophosphatidic acid receptor 6)
- GEM (GTP binding protein overexpressed in skeletal muscle)
- ZNF692 (zinc finger protein 692)
- CAPN1 (calpain 1)
- PIM1 (Pim-1 proto-oncogene, serine/threonine kinase)

Gene set: scopoletin-3131
